Gene list: Down-regulated Genes In Brainstem Of HD Q175 Mice PMID26900923
Species: Homo sapiens
Database: Enrichr library HDSigDB Human 2021
Study: PMID:26900923
Set type: gene signatures collected for Huntington's disease research
Resource: https://www.hdinhd.org/

Genes (248):
PHKA1 ATL2 GLRX2 HSD11B1 MYH6 FA2H ATP1B3 SLC25A18 TMEM179 SLC6A11 KCTD5 YPEL2 ITGA7 ZFP14 KIF13B SLC31A1 IL33 LDLR GRK3 ECE2 NTSR2 PMP22 TRIM59 PRADC1 AMY1B
FAM53B SQLE MAGEL2 SC5D RAB37 KIRREL3 FADS1 CBS NDRG2 SERPINB1 INSIG1 SLC7A10 SFXN5 PRKAG3 OPN4 ATP6V1G2 GABBR1 HES5 MOBP PAQR6 CHGB GSTM3 VWA1 TMC7 C1QTNF12
PGM1 NKAIN4 PRXL2A ITIH3 QDPR CA2 PTPRD MVK TMOD1 LRIG1 GLUD2 CLDN11 MAPKAPK3 PCYT2 CLMN PROCA1 DEPDC1B FRAS1 SEPTIN5 PPP1R3C SEPTIN11 HSD17B7 CDC42EP4 PRNP B4GALNT4
ACSL3 TMEM97 PEX5L GLUD1 FJX1 MSANTD1 SPOCK3 EPHX1 GSTM1 DHCR7 THY1 SYP KCNIP3 LGI4 ABHD3 PLPP3 ATP13A4 EFHD1 CLCA4 LSS MMD2 MEGF11 KCNK13 SLC1A2 MSMO1
LIN28B SEPTIN7 FBXW12 TMEM25 FADS2 TMPRSS7 TFDP1 FTH1 NSDHL MVD GSG1L SCD GOLGA7B DHCR24 FABP5 AMY1C ZRANB2 TRNP1 PLS1 MRM1 RYR1 FNBP1 SPARCL1 DESI1 AACS
ZNF467 S1PR1 DMBX1 TNFAIP6 FABP5P3 MRAS BTBD17 ARC SPARC GRIN2C PMM1 FGFR3 GSTM5 PLEKHO2 UGT8 GRIA1 TPRKB ACAT2 PRR18 PDE8A PNMA3 LRP4 ANKRD13D ADCY7 IGSF1
NRSN2 ARHGDIG HEBP1 SALL2 AMY1A SLC29A1 BAALC TKT YWHAH EPN2 MTHFR GSTM2 KCTD3 CA5B FLVCR1 HMGCR SEMA4A TLCD1 TST SLC25A1 NHLRC4 TMEFF1 NGFR HRH1 CPE
NIBAN2 IQCB1 INPP5F AMY2A GJA1 HEYL CYP51A1 ARSG CBLN1 GSS PLP1 PITPNC1 CEP19 AGT QKI FGFR2 FDPS KAZN APOLD1 BTBD16 PIGA RIMKLB MTSS2 VEGFA TM7SF2
MSANTD3-TMEFF1 ENHO PDLIM2 TPPP RDH11 RHOG NRARP KCNA6 UNC5B TTYH1 RCN2 WDR6 CCP110 MIR1249 GRM3 ERBB3 ALDOC DGAT2 RNF7 GATM ETNPPL DAO PLA2G7 HID1 AMY2B
UBAP1L LDB3 ACSS2 KIAA0930 ASPA SLC35F2 FDFT1 GLUL CHI3L1 MAP6D1 TSPYL2 TSPAN2 ACSM3 SACK1D HTT MAL GJC3 TFDP3 PHLPP1 CDC42EP2 NECTIN1 SFRP5 ERBIN
